AA-66-YY32_10uM
Homo sapiens, Harmonizome dataset NIBR DRUG-seq U2OS MoA Box Gene Expression Profiles

Dose=10uM, Serazapine, 5-HT2A Antagonists targeting HTR2A (Novartis, 60677)

Link: https://pubchem.ncbi.nlm.nih.gov/compound/60677
Set type: drug perturbation
Association: gene-drug perturbation associations by differential expression of gene following drug perturbation
Measurement: gene expression by RNA-seq

Increased expression (3):
RPL31 RHOG TRMT112

Decreased expression (2):
- CEP131 (centrosomal protein 131)
- ERI3 (ERI1 exoribonuclease family member 3)
